Organism: Homo sapiens
Source: Harmonizome dataset CM4AI KOLF21J CRISPRi Gene Perturbation Atlas
Set type: gene perturbation
Association: gene-gene perturbation associations by differential expression of gene A following perturbation of gene B
Measurement: gene expression by RNA-seq

Increased expression (258):
HBA2 GNLY AKR1C2 PON3 PON1 FOXA2 OR5K1 TOMM20L PCDHGB3 SIRPB1 SLC25A41 CABS1 PEMT SCGN FAM167A NRN1 FABP9 NTRK2 NTRK1 COX4I2 TMPRSS11A HLX CFAP74 CSRP3 NAPSA
SLC6A3 GJB3 KCNJ8 BMP8B RGPD4 PRSS36 TCP11 TMEM121 PTK6 ATOH7 SULT6B1 MYO1A RAC2 CHRNB3 BOLA2 LRRC10B RPL3L DRP2 CSMD3 BATF ADH1A CIITA GPR20 ADAD2 LYNX1
CA6 REN ARSI GADL1 KRTAP5-5 LIPC LY6S-AS1 SIM1 SPI1 PDC CYP2C9 ABCC12 TMPRSS7 IFIT1B PIRT XKR3 OR51M1 C15orf62 GBP6 GBP4 PCDHGA9 REELD1 NHERF4 C1orf232 CPLANE2
RTL9 GUCY1A1 TTLL13 CFAP65 ANGPTL8 ERVW-1 GIPC3 NDP SDR16C5 MS4A3 OVOL3 IL4 SPMAP2L TMEM235 NR1I3 AMHR2 MEOX2 IL31RA AKR1D1 CLEC3A TEX101 TLR5 TLR9 GDF10 GDF6
HAL BARX2 CDSN PRR4 KCNT1 C1QTNF9 C1QL4 ESR1 HSPB6 PDE1B NKX2-6 CLCF1 KIF4B KLHDC8A AGAP2 A3GALT2 CLEC9A FNDC1 CRYBA1 SMKR1 RNF112 ZNF703 NXNL1 PCDHGB5 ADGRD2
TOPAZ1 PDCD1 TAF7L GPR50 MAGEB17 RORC DAW1 TBPL2 STAB1 HGFAC CLDN34 CERKL SLC32A1 OLFML1 NIPAL4 PDZRN4 LIN7C HUS1B MAB21L2 CLEC18C RANBP3L DRD5 KLK11 PRDM9 POF1B
RAD51AP2 SV2C DQX1 CTAGE9 UTS2R ANKRD63 ZNF843 GLOD5 EMX2 WNT7B TBC1D21 NPB PSTPIP1 GALNT5 TMEM31 CLEC18A GBX2 TLDC2 TMEM215 BAMBI ANXA8 CBR3 BTG4 OTX1 GOLGA8R
SGCA ERAP2 PFKFB2 TWIST1 GOLGA8K SPDEF PSD4 DCST1 IRX5 SPDYE2B PRCD ITPKA OR14A16 RERGL ZFP42 CHRM4 PXT1 STMND1 LY6G6D EPN3 RIN1 CD8A IFNE TSKS KLHDC1
LRRC38 APC STPG2 TOR3A TEX9 IMMT NMRK2 RASD2 SMARCC2 ASH1L CYP7B1 CYP1B1 UGGT1 LIG3 ARHGEF9 FAM78B REP15 OXA1L SLC49A4 NOPCHAP1 MTF2 TMEM63C TMEM67 VAT1 VAMP1
SHROOM2 OMD ERLIN1 PMVK SOCS1 KIF26A UBXN7 ZXDC ATP9A EVC NARS1 LRRC1 NAA35 FAM131A RFX7 CAPN12 DPEP3 LSM11 CREB5 CDC14B ZDHHC16 SLC35A4 WIPF1 SAMD10 RPE
FAM110C TMOD2 HMBS ZNF627 PHTF2 PPP1R15B CEP290 ZNF492

Decreased expression (125):
ATG101, GPX1, RP1L1, COQ6, GSTT2B, SMTNL2, IGSF23, COMMD6, TMEM171, PLEKHA3, SLC30A8, TRPC1, ACVR1C, GTPBP6, IPCEF1, PUF60, GAPDHS, EIF2D, UPK2, AVPI1, UBXN4, BATF3, LTBR, WDR31, SLC4A3,
TRIM65, GABRA1, ASIC1, GPR22, OR52A5, TMEM213, FMO1, CNTN5, IFI6, PGF, MMD2, PCDHB14, ZNF853, TMIE, SGPP2, PCDHA7, SYCP3, IGFL4, KCND3, PRB3, RAG2, CGAS, DCAF12L1, CLEC4A, H4C14,
SEMG1, TEDC1, TMEM204, SERP2, CTC1, VN1R1, NMBR, SHLD3, DENND6B, THSD1, GRM6, WNT3, AMDHD1, MMAA, SF3B3, MGLL, PRXL2B, RNF208, PIWIL4, RTKN, ACOT8, SLC16A5, PRAG1, TTC8, ARL5A,
EOGT, NPRL2, SLC35G2, RBMS3, LMAN1, KCNQ1, ZDHHC3, KIF18B, NOP16, CYTH3, HOMER2, C1R, COL16A1, FERMT3, MKNK1, INPPL1, ESF1, ATOSA, GMDS, TRPV4, LRP2, LIN7B, RIPPLY3, MIS18BP1, MON1A,
IFT38, TMEM121B, GDF15, UAP1, DNAJC5, FHL1, PCYOX1, FAM156A, LAMP1, NFKB1, ZNF142, YJU2B, SLC67A2, ANAPC16, EPN1, BIN1, KCNB1, FZD4, MAPT, IGFBPL1, RBM8A, UBA2, SEC61A1, COQ3, NUP35

Gene set: CEP55
centrosomal protein 55kDa.  (NCBI Entrez Gene Database, 55165)
